# AFF4

Organism: Homo sapiens
Source: CM4AI KOLF21J CRISPRi Gene Perturbation Atlas, Harmonizome

Up-regulated genes (281):
ABCA9, ABCG5, ACAP2, ACTL10, ADAP1, AGTR1, ALOX15B, APLNR, APOBEC3A, APOBEC3H, APOL5, APRT, AQP6, ARRDC5, ASB10, ATP13A5, ATP2B3, ATRNL1, B3GNT9, BEGAIN, BET1, BMP3, BRDT, BTBD16, C11orf42,
C19orf53, C1orf141, C1QTNF9B, C5orf15, C8orf89, C9orf40, CARNS1, CBY2, CCDC107, CCDC83, CCDC87, CCIN, CCNT1, CDH10, CDH19, CDNF, CIMAP1D, CLDN14, CLDN34, CNGA3, CNTNAP5, COX7B2, CPSF4L, CR2, CSF3,
CSMD1, CTAGE4, CTRC, CXCL11, CYB5A, CYP2C9, CYYR1, DBH, DHRS1, DHX40, DIO3, DLX3, DNAH10, DPRX, DRC1, DRC5, DTNA, EGFL8, ENTHD1, ERAP2, ERLIN1, EXOC3L4, F5, FAM177B, FAM86B1,
FAM9B, FASTKD5, FBXL3, FCER1G, FOLR1, FOXP3, FRRS1L, FYB1, GABRA4, GALNT5, GALNTL5, GATA4, GCGR, GCOM1, GNA15, GNG11, GOLGA8J, GOLGA8M, GOLGA8O, GOLGA8T, GPR132, GPR179, GPR35, GRAPL, GRID1,
GRIN2C, GZMM, H2BW1, H3C13, HAO1, HARBI1, HGF, HHIPL1, HLA-DPA1, HNF1B, HPGDS, HSD17B13, HSD17B2, HTR3E, HTRA4, IGLL1, IL1R1, IL22RA1, IQCK, ISG20L2, ITGA8, JAKMIP3, KATNAL2, KCNJ9, KIAA1755,
KLHL10, KRT15, LAPTM5, LCT, LHFPL7, LMOD3, LNPK, LOC122526780, LOC128125816, LRRC3C, LRRTM2, LTF, LURAP1L, LY9, LYPD5, MAGEB1, MEIOSIN, MIA, MIB2, MMP10, MMP19, MMS19, MPPED2, MRGPRX3, MSMP,
MSX2, MTTP, MYH15, NDP, NEUROD4, NGB, NIN, NMB, NMUR1, NOTUM, NPFF, NPY2R, NR1I3, NR5A1, NUDT1, NUMBL, NUTM2B, NUTM2D, NYAP2, NYX, OIT3, OR2A1, OTOP2, OTOS, OTUD6A,
PAGE4, PALS2, PARPBP, PBX2, PCDHGB3, PCDHGC5, PDCD1LG2, PI15, PKIB, PKP1, PLA2G5, PLCXD3, PLPPR4, PNLDC1, PNMA8C, POTEF, PPIL1, PPP1R3G, PPY, PRH2, PSIP1, PSPN, PTGIR, RAB29, RAB40AL,
RAD9B, RANBP17, RGPD4, RHCG, RPL14, RPL3L, RSPH6A, RUFY4, SCGB1A1, SDS, SEC62, SELL, SELPLG, SERPINB7, SERPINB8, SERPIND1, SFXN5, SHISA7, SLC16A8, SLC23A3, SLC2A7, SLC2A9, SLC52A3, SLC7A13, SLCO1C1,
SLIRP, SLITRK2, SMG6, SMIM43, SOWAHB, SOX18, SPDEF, SRL, SRMS, SYCE1L, SYCP2, SYNGR4, SYT15, SYT9, TAF9B, TAS2R19, TAS2R43, TBX15, TEKT2, TENT5D, TEX19, TEX29, TEX53, TG, TLDC2,
TMEM71, TMIGD3, TMPRSS11F, TMPRSS4, TNS2, TP53TG5, TREM1, TRIP10, TRPV5, TTC36, TUBA4B, TYW2, UBE2L5, UCN, URAD, USP26, VEGFD, VTN, VWC2, WDFY4, WDR93, WDR97, WNT16, WNT9B, ZACN,
ZAR1, ZBTB16, ZNF672, ZNF777, ZNF843, ZSCAN22
